Organism: Homo sapiens
Source: Harmonizome dataset NIBR DRUG-seq U2OS MoA Box Gene Expression Profiles (part 1 of 2)
Set type: drug perturbation
Association: gene-drug perturbation associations by differential expression of gene following drug perturbation
Measurement: gene expression by RNA-seq

Increased expression (1290):
RPLP1 COTL1 YBX1 EGR4 TMSB10 TAGLN RPLP0 RPL12 PSMD2 PHLDA2 PFN1 OST4 TMA7 BRK1 RPLP2 SELENOW RPS12 GNAS ARC FKBP1A NBEAL1 IER3 SERF2 SH3BGRL3 RPS21
POTEF OAZ1 CTSB RPS20 SPARC SELENOH NME1-NME2 TGM2 RPSA RANBP1 TMED9 DDOST LSM4 TUBA1B PPP1R14B PRDX1 FTH1 RPL35 TFDP1 ELOB DUSP2 RPS11 CD81 NDUFAF8 TSPO
RPS28 EIF4G2 AKR1B1 IRAK1 PCBP2 S100A10 ARPC1B CSDE1 PEA15 HLA-B RHOA PGK1 PPIB COX6B1 TIMP1 ATP5F1E ATOX1 MTCH1 PEBP1 LARP6 GADD45B P4HB TPI1 TXNDC5 CSKMT
OCIAD2 RBM3 KDELR2 MDK GUK1 LMAN2 TAGLN2 SLC25A39 NENF ECHS1 UBA52 CD99 ATP5F1B B2M FTL RPL32 GPX1 BOLA3 PDIA6 GPX4 MYL6 SFTPA2 RPS19 CDK4 C12orf75
COX6A1 TMBIM6 QSOX1 SNF8 ITGB5 TXNL4A TMEM219 SERPINE1 DNPEP S100A6 C12orf57 PCBD1 KRT81 HBA2 C19orf33 UBL5 MT2A CAPNS1 IER2 XRCC6 CALM3 CHCHD2 NPC2 CIAO2B DGUOK
FKBP1C UQCRQ TMEM147 BIRC5 RNASEH2A NUTF2 S100A2 ATRAID UQCRH LIMK2 EIF3I CD59 MDH2 HLA-C EIF3C ARPC2 MZT2B CDC42 LY6E NME2 TAF10 FLII CD151 FSTL1 CDK2AP1
PABPC1 ANXA5 TYMS PRELID1 BUD23 PABPC4 CST3 CAPN2 FOS EMC10 VOPP1 HCFC1R1 TMED3 PPDPF CCNI CD63 BCAP31 FOSB AP2M1 TMED10 DRAP1 CYTL1 DISP3 NBDY IDS
HLA-A POLR2L ATP5MC1 EVA1A BEST1 ARPC4-TTLL3 CSRP1 MYDGF EFHD2 APRT RPN1 ARPC1A ARF5 RPS10 SELENOM VTI1B SRP14 TBCB CYB5R3 IRF2BP2 AHCY ACTG1 RPL38 PRDX5 EDARADD
GSTP1 CFH PYCR1 USB1 NEDD8 NDUFB2 CYCS RPL27A RPN2 RPS2 S100A9 HRNR POLE4 SRMS CYB5A MYL12B TMEM106C COXFA4 TK1 RPS24 TUBA1A APMAP TLE5 RPL36 PEPD
HDLBP TOMM34 PPT1 DMKN HDAC1 NDUFA7 COMT FXYD5 RPL9 RPS9 CSAG3 RAD23A COX6C CALM1 POLR2I CSNK2B EI24 APLP2 GNAI2 KCNMA1 TOMM7 STMP1 RPL22 ZFP36 CTTN
TMED4 RPS29 BANF1 NT5DC2 TMEM98 GPAA1 TXN2 ANXA2 CLU VSTM1 UQCR11 SEC61B NME4 MYL9 HSBP1 SMDT1 PDCD5 COL4A2 C5orf46 CAVIN1 RNASEK RPL27 SVIP MYL6B MPRIP
NDUFAF3 TMEM230 BLOC1S1 ATP6V0B IPO4 RNF7 PIGT ATP5MG TXNDC17 CALR S100A11 CAMTA1 GLO1 ATP5PF CALU COPS7A TMEM14C LAMP1 YBX3 PARK7 SPCS3 TMEM14B ACTN1 ERGIC3 DCXR
CAPZB LOC112694756 CALB2 HSP90AA1 PARVA FIBP PPP2R1A VGF C11orf96 PRDX3 EGR1 COX7A2L UQCR10 ERP29 RFLNB XAGE1A MRPL33 MLEC ID3 POLR2E NELFCD HNRNPC GTF3A FAU AHCYL1
PNPO ADM LSM5 SUMO2 CAP1 MPV17 ACOT7 PGRMC1 RPL41 BCL7C PDIA3 COX7A2 HBA1 WSB2 KDELR1 COPZ1 GNPDA1 DBI MCRIP1 DCTD THY1 ADAM9 PHPT1 IGFBP6 BAG6
SAE1 SDC4 GHITM PAGE2B CYFIP1 RPL39 COX17 SLC25A37 ACO2 CDC37 TEX261 STK25 EEF1B2 TMEM134 NCS1 MMP9 KIFC3 DGCR6L YWHAQ ITGB1BP1 MBOAT7 ADIPOR1 VDAC1 HMGA1 PTPRF
PHB2 NDUFB9 FN1 DNPH1 MAP1LC3B MTHFD2L LSM7 IFITM3 ATP6AP1 CKS1B SERPINE2 SRPX PLOD3 TMEM54 IGFBP7 PTMS CETN2 TADA3 IL32 TSPAN4 ABHD14B AKR7A2 B4GALT2 MAGEA4 POMGNT1
TMSB4X PRMT1 BIN1 EIF5AL1 SDC1 CERS2 OSTC CLNS1A APH1A YWHAE MGAT4B HINT1 COX4I1 TAX1BP3 COPA PLOD1 LAMTOR1 CD320 CAPZA1 TRAF7 DCTN3 CTSA ATPAF1 FUNDC2 SPCS1
COMMD1 MAPKAP1 RPL23A METRN MRPL11 FLNA FGF1 ITGAE PDAP1 NHP2 NTAN1 COLGALT1 SNX3 FLOT1 TNNT1 ANAPC15 TPGS2 SLC41A3 MYH9 SNAP23 FIBCD1 NDUFB8 MAPK10 DDTL SDHB
CANX LTAP1 ATP5ME WDR45 TRMT112 RPL30 APEH RNF103-CHMP3 RPS15 MTHFD1 PTTG1IP C8orf33 SLC75A1 MCCC2 ZDHHC4 TUSC2 HDAC3 SEPTIN2 MXRA7 ATRX PRMT2 NME1 COPS9 AKT1 SNX17
AOX1 IFITM2 HIGD2A PIM3 PDIA4 LRRC75A NDUFA3 COX5B COX8A CRTAP TMX2 FAM43A PTPRN TMEM179B NOC2L DKK3 PKM FBLN1 ARL2 UQCRC1 CAV1 AP3S1 AXL NDUFV1 PPP1CA
LINC02762 NDUFA10 RTN4 SUN3 ZDHHC2 ENSA JTB COX7C SEPTIN11 CSTB OLA1 LGALS3BP PPIA NDUFS5 PARP1 ELOC SURF1 ITM2B TBC1D9B PRDX4 TPM2 TUSC3 SOD1 GANAB SUGCT
ACTN4 PRDX2 RSU1 HEXA CLIC1 EIF3K ITGA3 HEBP2 SLC25A21 FBXW5 SOCS1 PCSK7 CKAP4 SSR4 FRG2 LRPAP1 DSTN RPS3A MYL2 ETFA BSG ACO1 UNCX ANAPC11 MAPK9
FAAP20 PLP2 SEC61G RPS17 DYNLRB1 ACADVL EIF2D CTSC COPZ2 ROMO1 WDR1 ASPH HAPLN3 TMEM123 RCN1 NCLN HDGF ARF4 CIB2 GLIPR1 PSMB4 ANXA1 GNB2 PGAM4 LAGE3
GDI1 ETHE1 POLR2C ATP5MF ATP1A4 PFDN5 SHC1 SRFBP1 TMEM245 LAPTM4B PON2 NDUFAB1 VAT1 XPNPEP1 FUOM CD44 TMEM160 MAZ COL6A1 LEPROT CDKN1C MICOS10 RAB1B UBE2E3 RSL24D1
SLC39A1 RNPEP CCN2 RPL3L ERGIC1 MGST3 RPL37 A2M TMX1 TM7SF3 DEF8 IFI27L1 CYSTM1 OS9 CIAO2A GRN RTL8C PCNP VMA21 KCNH8 PLAUR RNF11 SYNJ2 CD164 MMP2
CHST14 NOP10 APP GGH CTSD OAF RCAN2 PSMD8 GNB1 PLCD3 CPSF1 C1orf122 RPS27A DPY19L1 ZCRB1 KCNJ3 THBS1 HPCAL1 CRELD2 TKT TMEM43 SCARA3 PRKCA TSR3 ERCC1
CNIH1 PCSK1N EGFL7 FAM120A WDR77 TRAPPC2L SNRNP200 METTL9 MZT2A GOLM1 TWSG1 ADI1 COPS8 TRAM1 HIGD1A CLTB CYB5R1 HIKESHI PHF19 DAZAP1 CENPV SLC38A1 PSME2 SAMD1 MCFD2
COX5A IER3IP1 HAGH RPL8 CRABP2 NDUFS6 SERINC3 ANAPC16 COMMD6 BID PFKM PTGFRN PPP3CA EMD EPB41L2 GPC1 RAN MROH1 AK5 GRK6 TMEM14A NDN IGFBP4 PROCR EREG
CMPK1 PPP2R5C RPL31 TFRC RPS25 MXRA8 RAI1 PAGE2 SELENOF RUVBL1 SDCBP AMFR KISS1 VEGFB ATP5F1C BACE2 MMP3 TSPAN3 LAPTM5 HSPG2 NDUFA11 IER5L MFAP2 MT1H CPNE1
YWHAZ MRPL52 SPANXD ST13 CHCHD7 IL13RA1 AGPAT1 IFT57 MAGED2 TPM4 GRID1 DUS1L PLAC9 CELF2 RRAD NAXE IPO5 PIGF CMTM6 SRD5A1 GLTP CHST8 SEPHS1 KHSRP COL4A1
ERO1A TMEM109 SAMD4B MFAP5 LPXN ACTR1B TUFM TMED2 M6PR SLC2A4RG BTN3A3 RFTN1 TNNI3 ENO1 SPATA20 YIF1B C1QL1 CNPY2 SLC12A5 CHGA UPK3BL1 VAMP7 KLK6 CNN3 CIB1
NOMO2 AMPD2 SUCLG2 SSRP1 HNRNPA2B1 RAB5C CAMK2N1 ABHD12 RARS2 MFGE8 ATP5F1D LAMC2 ANXA7 DNAJC25-GNG10 SH3BGRL ADAM19 PCLO CHAMP1 MAP3K20 AP2A1 CCNY ATP6V0E1 GTSF1 RPL14 ITPK1
LAMP2 HMGN1 PXDN CHID1 LOXL1 AKT2 ATP1B2 MCUR1 MAP3K13 LIMS1 POLR2F TMX3 FKBP10 PRAF2 MSN NIN ZBED11 TRAP1 GNPTG CHPF MECR DGKZ GAPDH MIF4GD TMEM158
HNRNPH1 GDE1 PTDSS1 SLC9D1 UBE2D4 VIM PPT2 ADGRG6 FOXM1 CCZ1B NDUFB11 POLD2 EFEMP1 CXCL8 ORMDL1 RHOC GALNT2 MDH1 BABAM1 MOSPD3 NABP2 MRPL23 RECK NPTN SMPD1
WBP2 BEX2 RTN3 ASAH1 CCDC124 ALCAM TMCO1 ICMT CKB TALDO1 KDM5B PCOLCE OGFOD3 TMEM255B NPPB UBAC1 ETFB ATP6V1G1 ULBP2 SF3B6 NPDC1 RPIA GM2A ITPA FSCN1
EMC1 MFSD2B PCGF5 RPS27 SHMT2 CUX1 UHMK1 CNN2 EBPL HNRNPUL1 ARLN AP1B1 IFI27L2 SNRPF JMJD8 RBMS2 TAF9B DUSP28 VBP1 MSRB3 SERPINA1 GINM1 GFM2 PCLAF G3BP1
RPL26L1 KRT7 SYCP2 CS GTF2A2 TINAGL1 LAPTM4A PRNP WTIP SMYD2 HRAS PRCP TAF1D CCT7 G6PC3 EIF4G1 WWC3 CPNE2 NDUFA1 GNG12 CAV2 OSBP2 NUCB1 SNRPC BOLA2B
SLC6A4 CDH4 PSMA7 NPRL3 GALNS RGL2 GET3 TRNP1 PDLIM5 RPS6KA4 TXNDC12 SERPING1 OXCT1 WDR41 MAGT1 CTNNA1 CBX7 TMEM126B MDFIC FGFR1OP2 BCAT1 LGMN STOML2 PRKAR1A COL6A2
PIEZO1 ATAD3A SLAMF9 COMMD10 PSMB3 RNF141 BECN1 CRTC3 MCUB CA9 SDHD ANAPC5 TBCD CTSZ MZT1 CHD1L CDH2 PPIC FAM3C DDB1 UROS ANXA11 PSMC4 CHGB ATG12
RPL18A COA1 ALPL TIMM17B WDR45B CYB561A3 CADM4 FUCA2 PCNX3 EEF2 RAP1GDS1 SCG2 PTN PRPF8 CENPS-CORT COPE RPS23 JSRP1 UBE2F CDC50A TIMELESS CORO1C HBS1L MTPN SLC25A11
MAP1LC3B2 UGGT2 RAMP2 PLOD2 LOXL2 DYNLT1 REEP5 LDHB MRPL42 SNU13 ZNHIT1 PARD6G ATP6V1F MTCH2 RHOB UBB CKLF PAPOLA STAT3 SRPRA TSLIG1 EVL LMAN2L EMC3 UFC1
PLA2G12A CD1D AP2B1 SEC23A TAPBP NFE2L1 TPM3 MYO1D ECH1 NSD2 SREBF2 CCDC74B TYW3 TRAPPC1 SYAP1 SRSF9 COL6A3 NDUFA2 TXNRD2 NAPSA PRSS2 NDUFA13 CCDC80 CRISPLD2 SBDS
CENPN ANO5 GTF3C6 MCC DESI2 COL5A1 ATP6AP2 SRP9 IPO9 C6orf15 ABHD14A-ACY1 SSR2 SYNGR1 MTHFD2 DCTN1 RAB31 ZNF185 NUDT15 SMPD4 GPNMB DNAJC10 ATIC GTPBP6 HAP1 ZNF428
PERP ARPP19 MIA ITGB1 UGDH SIGMAR1 HACD2 FPGS SLC39A8 TIMCC TMEM38A TMED5 SOD2 ANKH SCARB1 GAA FAM177A1 SNTA1 FSTL3 MORN2 HADHB RAC2 EXOSC5 SPTAN1 FGFRL1
SCPEP1 CHI3L2 RTL8A PLBD2 CERCAM CNBP TWF1 RBP1 NDUFB3 SAA2 ERLIN1 CIRBP CDH13 RPL36A-HNRNPH2 RPS6 HIBADH SHKBP1 TNPO2 RPS5 SNX6 PLAAT1 ALDH7A1 FXYD6-FXYD2 MATN3 PYGB
PTK7 RNASEH2C COX7B EIF2AK1 PCOLCE2 SELENON EFEMP2 TRIM58 EMID1 AK1 FZD8 TGOLN2 PAPSS1 ACADM QDPR HTATSF1 SFXN3 EXT2 APOO CCDC3 SLC25A5 FLOT2 ECE1 CD82 SNRPN
MELTF CRIP2 CYFIP2 ALYREF MIEN1 SSR1 DNAAF5 METTL26 HYOU1 CARS2 CIZ1 CPA4 MFF MSANTD3 TMEM256 ITCH ANKRD44 TOMM22 DAZAP2 LDOC1 SDF4 SH3GLB2 RNF39 NIT2 PDZD11
DECR1 RHOQ MYCBP SKP1 BZW2 ALDH4A1 NEK6 DNASE1L1 DRG2 SCOC PM20D2 SLC44A3 ATP5MGL UFD1 ANXA3 MAPKAPK3 TMEM258 TP53 BEX3 OGFRL1 PTPRJ PHACTR2 CLPTM1L CA2 FURIN
NT5C3B PFDN2 UBXN6 EBNA1BP2 ERCC2 CC2D2A S100A13 MGLL AUP1 EMB ATP6V1E1 IFI6 COX16 RPS18 FKBP8 GALNT14 CCDC74A TRAPPC6A PLCB3 DPYSL2 PEX10 NDUFC1 IKBIP CHRFAM7A CAMK2N2
MBTPS1 KRT17 REX1BD COPRS ENO2 SCARB2 COQ4 TMEM107 SRPRB TNFSF9 XTBD1 CD9 DUSP9 LHPP RPL26 PYCR2 ZNF219 SF3B2 GPN1 GLYAT SEL1L3 LYPLA1 UQCRHL HPS1 HNRNPH3
NUCKS1 PSMC3 EDEM1 ASL RC3H1 GSTM3 PGM2L1 MARVELD1 CTSV CCNB1IP1 CNRIP1 TFE3 PTPRM TNNC1 B4GALT1 KLHL5 STMN3 MRPL24 RIN3 NAB1 PTK2 PARVB MRPS15 ATP6V1D FYCO1
TMEM254 KRT6A RPS26 EDIL3 TPD52 SLC25A23 LAMTOR2 EXD3 FIS1 DLL1 LYRM4 PTPRK CHORDC1 TMEM59 TOX4

Decreased expression (3822):
POP7 HJURP RNPS1 ZNF581 TNFRSF1A SAC3D1 SMIM12 RBM5 HSPA8 NNMT METRNL ATG101 MRPS18B SRSF3 PRAME CDCA4 AURKA CSTF1 GRWD1 WDR82 CDCA8 PHLDA3 UBE2C FADD DHRS2
MRPL34 IST1 CYBC1 NUP62 APEX2 HBP1 DNAJA1 SMG9 POLA2 CKS2 KRT10 ARHGEF39 MRPS2 CDCA3 NXT1 PDRG1 ZCCHC3 APEX1 PLEKHG3 PUF60 MEPCE GPN2 RRP36 CDCA5 CYREN
UBE2J2 NCBP2AS2 SAFB PRCC PITPNB DNAJB1 RAP2B MRPL36 CHTOP IGBP1 MCM3 TAF7 GTF3C5 SS18L2 MRPL14 SCO2 CDC6 TBCC MAP7D1 MED6 MED10 JPT1 RTCB AURKB SDHAF1
ABCF3 PHF23 PCBP1 THAP11 RPP25L MYEOV HNRNPDL FASTKD4 PSRC1 INTS5 FHL2 NSUN5 CASP3 PSMG3 TRIM47 TACC3 TRIP6 MRFAP1 RNF26 NOP16 PHF5A DNAJC9 OXLD1 CANT1 MRM2
PRPF4 DYNLL2 CNOT1 CCDC12 BUB1B FEN1 CD2BP2 XPO1 UBE2I MRPS26 CDC20 SPPL2A MRPL44 KAT8 CSNK1D MELK YTHDF1 TFIP11 CBX2 MKI67 C1orf216 REXO2 SDHAF2 LSM10 MAGEF1
MED19 BCAR1 SLC2A1 SLC38A2 GPKOW MRPS34 SAP30BP ABCF1 MUL1 TRAPPC3 RRP12 SCYL1 MRPL10 SUV39H1 C19orf81 CALM2 IP6K2 SMIM29 PGRMC2 NR2F6 COMMD5 TIMM22 MVK TMEM223 CCDC102A
STARD7 SURF6 LUC7L SLC25A19 TUBB4B KEAP1 KIF22 MID1IP1 CDC42EP3 SERTAD3 UBTF POLR3D ISCA2 USP22 POLR1D SKA1 BRF2 TRIM16 UBC EIF4A3 PJA1 DDX56 TRA2B GJD3 RBM15B
COLEC12 TARDBP DNAJA2 ILKAP OVCA2 OGFR RTF1 UBXN1 EMC6 TOE1 TAF11 STX5 RBM12 PSMG2 PPP2R2A GGA3 RAB8A RPL7A DUS2 RGS3 BOK LDHA MRPS17 NINJ1 N4BP1
WAC C14orf119 ISG20L2 RPL36AL THAP7 CCNB1 AKIRIN1 HIRIP3 WDR33 PLAGL2 BMP4 FTSJ3 UQCC3 TMEM37 PRMT2IP POC1A CHMP7 BYSL MFAP1 TMEM115 PCNA PCIF1 MRPL49 MRPL41 KIF2C
ZMYND19 ZFPL1 C11orf68 MRGBP KIFC1 HAUS8 AEN HERPUD1 KPNA2 ELOF1 NDUFS2 VAPA PKMYT1 TENT5B CDCA2 HSPA1A MALSU1 SRSF7 TSPAN5 ASPHD2 FRMD8 RHNO1 SNRNP70 AVPI1 SAP130
KIF23 RNASE7 ARHGEF19 HDGFL2 DAXX CLK3 ASB1 SPSB2 MAPK1IP1L PPM1D ZNF410 C6orf136 TRIP10 OSBP GPRC5A RAB1A E4F1 MRPL58 DNTTIP1 FZD2 COA3 PPP4R3A EDN2 CNOT9 PAF1
PPIF PRKD2 TACO1 TXNL4B CENPF RNF34 ASB6 C1orf198 SRP68 DCUN1D5 HEXIM1 EMC8 LRRC47 PMPCA PACSIN2 UBAP1 PFDN1 LMCD1 ZNF593 RBM14-RBM4 VPS18 TRIM27 PARP2 JMJD6 TRIM11
TIMM10B FAM111A CENPO CPSF4 CEBPG SIRT7 DDX17 CHD8 AXIN1 FANCE CKAP5 GNB1L ORAI1 AAR2 ZNFX1 BAK1 PDXK EXO5 NSDHL TSC22D1 PYGO2 SIAH2 IL18 NOP53 POLDIP3
CSTF3 PISD SLBP XBP1 AFG3L2 SMIM26 PNMA1 NTHL1 KCTD14 SNRPA MRPS11 KLC4 HMGB2 EIF4E2 METTL1 TIMM23 SREBF1 TP53RK TMEM177 MRPS23 CDK5RAP1 SLC25A28 MRM3 ACOT1 ATF4
AP5B1 NME6 GTPBP2 SLC25A15 PSMD3 PI4K2A LRRC42 TNFRSF12A SLC19A1 HIF1AN ARF6 TMEM11 NASP FAM53C PAFAH1B2 IRS1 PNMA6A ADRM1 APPBP2 CCNF ARL8A CDC42EP4 COQ9 TRAPPC4 SNX11
MRPL46 CEBPB ALDH1B1 TARBP2 TWNK DMAP1 APOLD1 CIAO1 SMARCB1 RBM23 LRRC14 RRM2 WDR3 JAGN1 CCNE1 ATMIN YDJC MAVS RABIF HNRNPD GID8 RRP1B MCRS1 RANBP3 DCTPP1
ZBTB5 RNF8 VEZF1 FBXL18 MLLT1 CDC25C DSN1 PSMD7 GUCD1 XPC TOMM70 TUSC1 PHAX CCNJL GEMIN4 EZHIP ZFP64 ZNF574 SOX9 VPS33B U2SURP CDC34 OSER1 ANKRD11 TPRA1
CHAC1 SACK1D SRRD MORF4L2 DNAJC5 RHOG SOX12 BMS1 SALL2 CDT1 FOXJ2 TEX10 DUSP11 EFNA1 CLDN4 FANCG NUDT2 HPS4 CENPA ARPC5L HNRNPF METTL23 DAGLB PSMG4 LUC7L3
CTR9 PDLIM4 NCAPD2 NAGK SDHA IMP4 FBXL15 MRPL9 FARSA UMPS FJX1 JADE1 QRICH1 NFKBIE AMIGO2 BLCAP ABHD10 MCL1 DYNC1LI1 DERPC CCDC85C CRK CSDC2 KNOP1 ACTR5
PKNOX1 MIURF FOXD1 ANAPC7 CCAR2 RPL23 DDX24 ORC4 ARMC7 UBAP2L SOX4 GEMIN7 RIPK1 BOLA1 IP6K1 CDKN1B CCNB2 SF3A1 NSMCE3 NLE1 TRAIP MED22 RRP8 CCDC127 MARCKSL1
TRAF4 TTI1 PRKRIP1 RELA MED13 ZNF133 MED8 C1orf174 MAPKAPK2 DOLPP1 CCDC32 PPP1R10 HSD17B4 PRKAB1 SNRPA1 POLD4 THUMPD3 ZMYM3 TUBB2B NIT1 TNIP2 NUP98 OXA1L PIAS1 UBE2Z
DAB2 GNG5 NIFK GTPBP3 CSTF2T DLGAP5 PINX1 MIEF2 ZC3H11A TRIR ARFRP1 TRIAP1 CCDC9B RBMX2 ARFIP2 TPR RSL1D1 DDB2 NCOA5 NR1D1 PAFAH1B1 MRPL17 VMA12 RARA MOB2
COX19 ABT1 ARID1A TRIB3 MRPL57 ADNP2 CCNO PAQR4 RPUSD2 TSPYL5 KIAA1671 PRPSAP1 C8orf76 SYF2 SETD1A SRSF1 SACK1H ARVCF RBBP6 SCAND1 DCTN5 TERF2 EEF1AKMT4 MRPL55 ZNF281
NUP85 TRADD PPP1R8 CXXC5 ARL4C YIPF5 IRGQ PLCXD1 EXOSC2 NPRL2 TXNDC11 RTL10 RNF4 TBC1D10B DENR SNW1 TRIM3 PLK1 PIF1 TSEN54 UCK2 PIGC PDCD10 COMMD2 FZR1
PPP1R13L CKAP2L KIF20A RASSF7 CSE1L CDK11A LUZP1 AAMP TRRAP GPAT4 TOR1AIP2 EFNA4 ZNF48 TINF2 RHOF CHMP6 NAIF1 GSDMD ADNP FDFT1 YWHAH RAB32 MKS1 TRIM32 MSMO1
ZNF749 TP53BP1 RNMT MAX ALKBH4 SMARCD2 TGIF1 NTMT1 LZTS2 DHX38 RETREG3 PPAN-P2RY11 RSRC2 DOK1 TMUB2 MRPL16 ERCC3 IRF3 GINS2 KMT2E SIN3A SCHIP1 KCNN4 DDX3X GOLGB1
SRSF5 HNRNPA0 SNX21 TRMT2A PLK2 CARD10 MTFP1 KNSTRN RP9 AMMECR1L SEMA4B EEPD1 IWS1 EIF5 KDM5A SYNPO NXF1 ZNF689 CYB561D2 MRPL12 HILPDA TELO2 SPATA33 PSMA5 ASXL1
NAT9 PDCD11 JMJD4 EXOSC4 KAT5 WBP1L NISCH DPH5 GORASP2 UBN1 RIOX1 PIP4P1 COMMD7 C1orf50 SERP1 TAOK1 XRCC1 NAB2 GMNN TTPAL DTYMK SH3D19 EML4 DDX5 CCNA2
ZNF207 RAB8B MAGEA1 ZDHHC7 FLYWCH2 MKRN2 GNL3 GEMIN6 HMOX2 SRRM5 DDIT3 EIF2S2 SLC61A1 EXT1 CHMP1B RAB14 CNOT8 PPP1R26 RAB40C ASAP1 KRT18 RAD21 DPF2 HMOX1 KCTD10
RND3 EID2 SEMA4C TIMM29 LYPLA2 ACKR3 UCK1 UQCRFS1 TEAD4 HMGXB4 LIN9 RMI2 EIF4B NLRP2B C12orf43 DDX23 RAB11FIP1 EMILIN2 POLR2D TEDC1 MMS19 TMEM97 MTMR14 SRSF2 PXDC1
CTDSP2 MSRB1 PEX11B BCL10 HMBS NOL11 MRPL15 USP7 THEM6 MGME1 BET1 FAAP24 SPECC1L NKAPD1 XPO6 ZNF3 SQLE ARHGEF7 GTF3C4 RNF121 RASSF1 LDLRAP1 INTS14 IMMP1L NAA40
RNASE3 UAP1 GIT1 BAG2 STAU1 VDAC3 WHR1 TM2D2 CDPF1 RBM4 TLE3 HSPA14 DCAF7 SAFB2 SMC4 WDR74 SDF2L1 PTRH2 APTX MRPL32 ZNF394 PRPF38A PABPC1L HINFP HELZ
PMEPA1 TM4SF1 ADIPOR2 TFG MMADHC PMM1 ESPL1 SAMM50 IFNGR1 BCL9L RNF220 TTC9C SMAD3 GMPPB GLI2 WRAP53 MRPL18 MADD OSBPL2 MRFAP1L1 LONP1 LETM1 AIFM2 KBTBD4 FOXK2
DERL2 POM121C SNAPC2 RBM28 TYW2 CHKA PPID RBM8A RMP64 BRD2 BUB3 CHD4 HMGCL SLC35A4 THOP1 RXRB RRAGA MOGS AP4M1 POM121 RAD51 GINS1 COA7 RRAGC ZNRF1
VPS25 TEF ZNF74 PREB POLR3H WRAP73 FAM20C CNOT11 MOGAT2 TBP MARK3 SYTL3 PHKG2 RBM38 SUPT7L INTS9 FITM2 KLHL42 NDST1 B9D2 PITX1 ERBIN TRPC4AP PML CARHSP1
AP1G1 LRRC59 PES1 IVNS1ABP HMGN4 TMEM41A MAST3 HMGB3 DLGAP4 TPX2 BTG2 EIF1AD RETREG2 WTAP SLC29A2 DDIT4 RING1 SMURF2 ERVK3-1 ARHGEF40 TSLIG2 PHF13 MAB21L4 IGSF9 UBALD2
TTC23 DTX2 CYTH1 CDR2 CTDP1 TLNRD1 ARF1 RAB10 LRIG3 USP36 NSUN4 FOXS1 MYD88 TLK2 STX18 CSK NCAPH NOL3 NAT10 MED21 SMAD6 BFAR ZNF16 KLHDC2 TOP3B
PET117 SHQ1 DDX10 CLTC CYTH3 SLC20A1 NDEL1 SYVN1 KANSL2 TCEAL8 NUMA1 RNF166 PNN TMEM170A CDS2 PRR5L NIF3L1 ZNF622 DNAJC30 UBE2O POLR2H HS6ST1 PQBP1 BCL11A L3MBTL2
TMEM222 TNIP1 TTF2 AMOTL1 CHERP PTCD1 LMO4 CTDSP1 TCF15 HBEGF DYNLL1 SIK2 RBM22 GRSF1 PIAS4 PDSS1 SERPINB6 KRT34 CDK1 CCDC137 TPST1 NOB1 ROCK2 ATXN7L3B TLE1
KDM1A PPOX KRT80 ZNF579 FOSL2 DDX42 PURB CTCF AK8 REST SRI KPNA6 SS18 RBM42 SLC35C1 RAB7B AIMP2 GSK3A KAT6A OTULIN USP25 VPS72 ZSCAN2 ZRANB1 GPBP1
RUNX2 MEN1 NOL12 FASTKD5 STK11 ZCCHC24 RAB35 ZXDB CEP89 DKC1 POLRMT ZNF691 KCTD2 MRPS6 LRRC8A DNAJC21 EFNA3 DAPK3 CLTA OGA HCFC1 SRSF4 RANGAP1 G3BP2 DTL
AKAP8 NOLC1 ST20-MTHFS CMAS PLEKHF1 RCCD1 PIGBOS1 AMPH FXR1 RAB24 ACOT2 MRTO4 ARL4D CDKN2C GTF2IRD1 MRPL30 PSEN1 ZKSCAN5 PPP4R2 PRAG1 UBIAD1 RIPK2 TICRR PLK3 TRMT10C
WDR24 TBC1D10A DTNBP1 VTA1 PUS1 CD70 CGGBP1 SMNDC1 LCMT1 HYLS1 CBY1 TBC1D14 ESCO2 ACYP2 TEFM NECTIN4 PPME1 LSM14B ESRRA NUBP2 TIMM44 MRPL43 JOSD1 MRPS9 TNFAIP1
EXOC3 SNAP47 EP300 FBXO42 ARFGAP1 MYPOP CSRNP2 SON JMJD7-PLA2G4B SMTN MAP1S CCNQ CIAPIN1 EPHB3 CHST10 IREB2 SUOX PROSER2 STK17A POLR2B SRPK2 SLC25A38 ELP6 LRRC20 CCNL2
CHMP1A HERPUD2 STX6 OGFOD1 PROC EZR RLIM NADK2 IGF1R TBC1D2 SLC1A4 BTBD10 ACSL3 LENG1 CBX5 SPATS2 SLC52A2 ZNF496 SF3B4 RNF115 PTCD3 NUDT4 ZNF609 EGFLAM PHC2
SDR42E1 FOXF2 SLC12A7 PIMREG RPAIN RBM48 ZBTB17 STAM ZNF263 SYNGR2 EXOSC6 TMEM186 CTBP2 GMEB2 WNT6 PPP2R5D DHX8 TTC1 SAYSD1 PPY TGFB2 NOL6 SLC25A44 EIF3L CSTF2
SELENOO MAGEA3 WDR59 WEE1 ELP3 SF3B3 TNFRSF10B UTP14A MANBAL POLL DDX55 ARHGAP29 KAT7 EIF4ENIF1 ZNF7 TPRG1L STRADA MYO10 MAFG HACL2 SERTAD1 STARD8 ARMC6 ZNF239 LSM6
MOCS3 ANKRD52 DENND5A DNAJB2 TOM1 ESS2 SMURF1 TRIM5 GATAD2B WDFY3 RUNX1 NBPF1 KHNYN PCGF1 NFKBIL1 MRPS27 APH1B POLR1E PDP2 NAA60 OCEL1 RPUSD4 ANKHD1-EIF4EBP3 MCAT RBM10
ATAD5 CASTOR1 TMEM60 ZNF580 VANGL1 DHX35 PELO ZNF71 MPHOSPH6 FANCF MAP3K11 FKBPL ZC3H14 TIPE1 TBC1D25 EIF2S1 TNRC6B MPST KTI12 VAPB ELMO2 ZNF644 UBE2T FNBP1 OTUB1
RECQL5 CHAF1A CFAP20 HMGCS1 LY6K CCDC71 ZNF584 MRPS5 ETF1 RAMACL BIN3 MRPL20 E2F7 CBR1 RNF138 MAU2 LDB2 FUNDC1 ENDOV MTMR3 ZBTB45 PRPF6 PGF GOLPH3L EIF2B4
FBXO11 ATF7IP TNS1 TMEM203 THAP3 RPL18 CREB1 TBPL1 POMZP3 TPGS1 AGFG1 OXSR1 FBL AFDN DVL1 HOXA11 BRD9 WDR5 AHSA1 ECSIT KIF11 LPIN1 STIP1 POLR3C TIMM9
UBE2K C4orf46 MOB4 SKI NCF2 RPL13A ACTR1A CCDC97 MPZL1 RSPRY1 HTR1D BANP NFATC3 EGLN2 AIFM1 CACFD1 TUBB ANP32B ADGRD1 ZNF446 NDC80 NCKIPSD MED4 SUPT20H LBHD1

Set: BD-49-MD69_1uM
Dose=1uM, Cgp-60474, CDK2 Inhibitors;Protein Kinase C (PKC) Inhibitors;CDK1 Inhibitors targeting CDK1, CDK2 (Novartis, 644215)
Link: https://pubchem.ncbi.nlm.nih.gov/compound/644215
